Set: Betamethasone-Acetate
Species: Homo sapiens
Database: Enrichr library LINCS L1000 Chem Pert Consensus Sigs
Set type: genes differentially expressed after treatment with a drug or compound
Resource: https://maayanlab.cloud/sigcom-lincs/#/Download

Up-regulated or higher (247):
ABAT ABHD5 ACAT1 ACKR1 ACSL1 ADH1B ADIPOQ ADRB2 AK4 AKAP1 ALB ALCAM ALOX15B AOX1 AQP9 AREG ARL4A ASB13 AUTS2 AVIL AZGP1 BCL6 BHMT2 BST2 C4BPA
C5AR1 CA2 CAMP CD1D CD27 CD36 CDA CDC42SE1 CDV3 CEACAM8 CEBPD CHI3L1 CHMP6 CHRDL1 CHST15 CIAPIN1 CIDEC CILP CKAP4 COBLL1 COL4A6 COQ9 CP CPE CRABP1
CRIP2 CRYAB CTSG CUX1 CXCL14 DCPS DCXR DDIT4 DIO1 DIXDC1 DLAT DMTF1 DNAJC3 DPT ECHDC3 EFHD1 EIF5A ELANE EPB41L4B ESD FABP4 FADS3 FBP1 FCN1 FGL2
FGR FHL1 FKBP5 FLRT3 FOXO1 FPR1 FXYD6 G0S2 GABRP GADD45B GAL GALNT6 GASK1B GATA3 GFRA1 GLUL GPX3 GSTT1 GTF3A GYG1 HACD3 HAT1 HIGD1A HLA-DQA1 HOMER2
HP HPD ID1 IDH2 IFRD2 IL17RB IMPDH1 INPP5A INSR IRAK3 IRS2 IRX5 JADE1 KANK1 KLF9 KLHL21 KRT14 KRT15 KRT17 KRT5 KRT7 LBP LEPROT LPL LTF
MAFB MAOB MBD2 MECOM MFAP3L MFAP5 MGLL MGP MKNK2 MME MPO MRPL12 MS4A3 MSRB1 MT1E MT1X MTF2 MUC1 MYC MYH10 NACC2 NEBL NFIB NFKBIA NINJ1
NOP16 NR2F6 OGN ORM1 OSBPL11 OSBPL1A OXLD1 OXTR PADI2 PAK1 PAX5 PCCB PDXK PDZK1 PELI1 PER1 PFKFB3 PFKP PLBD1 PLIN1 POLR2I PPL PRDX2 PRKCD PRR15L
PTGER3 PTHLH RAP1GAP2 RARA RASSF4 RBM39 RBP4 RDX RGS13 RGS5 RNASE2 RRP8 S100A12 S100A2 S100A8 S100A9 SCGB1D2 SCGB2A1 SCGB2A2 SCPEP1 SCUBE2 SDC2 SERPINA1 SERPINA3 SERPINB5
SH3TC1 SHB SLC11A1 SLC16A1 SLC25A15 SLC38A1 SLC5A6 SLC7A7 SLPI SMAD1 SMCO4 SORBS1 STK39 STUB1 SYBU TACC2 TAF1D TBC1D16 TBC1D9 THBS4 TLR4 TMCC1 TMEM164 TNFSF13 TNIP1
TNNT1 TPBG TREM1 TRPS1 TSC22D3 TSPYL5 TUBA4A UCP2 UGT2B28 USP7 VCAN WEE1 WFDC2 WSB1 ZBTB16 ZBTB18 ZC3HAV1 ZMYND8 ZNF232 ZNF281 ZNF423 ZW10

Down-regulated or lower (247):
UPK1B, TNFSF4, XYLT1, HLA-A, DUSP5, MAGEA12, MAP7, KRT13, KCNN2, LXN, KRT20, COXFA4L2, ANXA13, RNF128, LPXN, LIMA1, PRAME, CD44, FGFR3, CTSL, CD55, CLEC2B, SCD, FOSL1, OVGP1,
GYPC, AKAP9, BPGM, NT5E, PAX6, HSP90B1, BHLHE41, MID1, SPRR3, CXCL8, FZD5, TNFRSF21, OPN3, LDB2, TGFBI, RGS10, PTGER4, IER5, IPCEF1, TMEM158, UBE2A, SH2B3, TDP2, DST, CLCA1,
SERPINE2, SPINK4, FOXF1, GNG12, LAMB1, IER3, RNF144A, HOPX, GZMA, MORC4, TKTL1, HERC1, MAGEA3, ERAP2, ZNF586, EPS8, SLC4A4, CEMIP, SPINK1, NPAS2, CCL11, CNPY3, ARPP19, REG1A, TMEM14B,
DNAJB9, PAMR1, CRNN, PPP1R15A, REG1B, UTP18, UBE3C, FKBP11, MUC2, TBC1D4, NR4A3, DAB2, HMOX1, TGFBR3, VEGFA, COLEC12, MUC13, FAM3C, MAGEB2, VCAM1, GPX2, DCK, LIF, CYP26B1, TRPV2,
CHST1, DOCK10, SERINC5, SLC7A11, CD248, RFK, MDFIC, CDH1, TGM2, SRGN, GEM, WT1, TFF1, BATF3, GCLM, IGFBP3, XCL1, CEACAM5, UBE2S, SERPINI1, NR4A1, DHRS2, SMYD3, PLAU, STEAP1,
PGD, MAN1C1, HPGD, LPAR1, LAMA4, PHLDA1, MAGEA6, GDF15, PRF1, RRBP1, LBH, RAP1GAP, COL6A2, INSM1, CDK17, CCL2, GLO1, FCGBP, CCR7, TFF3, CLCN3, COL6A3, SHROOM2, MYRF, FSCN1,
CCNG1, SQSTM1, ASNS, NEO1, SNCAIP, MMP12, SH3YL1, BTN3A3, CDH17, MMD, LPAR6, ADORA2B, DMXL1, SPINK2, C2CD5, TMEM131, TPST2, NEK7, NR0B1, EIF3M, NAV3, RIN3, EIF1AY, KLRB1, TWF1,
RPS4Y1, APOBEC3G, JUN, ENO2, PPP2R5E, ENPP2, CYP46A1, MBOAT7, SPON2, RNASE1, ADGRG2, HOXB7, UBB, EGFL6, ADAMTS1, PMP22, TDO2, RAB9A, EHBP1, COL6A1, NBL1, BDKRB1, GOLPH3, TPM4, PANK3,
ATF3, NLRP2, SLAMF7, CD99, ELF3, RBM34, LAPTM4B, CD300A, DUSP4, CPA3, EPHB2, DCTD, SPRR2B, ATP11B, RELB, HLA-B, MMP11, GALNT12, DAPK1, GATA6, PRDX4, USP18, ITPRID2, ALDH5A1, PLPP3,
FOXF2, CCNB2, RNF11, TFPI2, FOXD1, RADX, GNG11, RANBP9, CLDND1, MKNK1, MACF1, NID2, TRIM16, ACP5, FBLN1, INSIG1, GZMB, KDM5D, KCNJ2, ARL4C, CEACAM6, IL2RB
